Gene list: TTC1
Species: Homo sapiens
Database: Harmonizome dataset CM4AI KOLF21J CRISPRi Gene Perturbation Atlas
Description: tetratricopeptide repeat domain 1. This gene encodes a protein that belongs to the tetratrico peptide repeat superfamily of proteins. The encoded protein plays a role in protein-protein interactions, and binds to the Galpha subunit of G protein-coupled receptors to activate the Ras signaling pathway. Alternate splicing results in multiple transcript variants. [provided by RefSeq, Sep 2013] (NCBI Entrez Gene Database, 7265)
Set type: gene perturbation
Association: gene-gene perturbation associations by differential expression of gene A following perturbation of gene B
Measurement: gene expression by RNA-seq

Increased expression (756):
ATOSB LSM11 PROS1 RETREG2 LRRC9 TSLIG3C CIC RARRES1 BROX TXK JCAD USH2A RAB20 SEMA3F RGL1 CA4 LOC112694756 FOXB1 FBXW9 OTULINL PRXL2C SEPTIN3 TRAF1 TMEM59L TNN
NCDN ITGB1BP1 PTPRE ZNF443 ZNF449 DHRS2 FAM162B ABCA5 NPL FAM43A ARID5B ALKBH3 IL1RAPL2 TNFRSF11A LIPE DNASE1L1 GDF15 YPEL2 SLX4 MPZ BEND7 ESYT1 STK32B ERCC4 SKA1
SLCO5A1 NR3C2 ZHX3 MATCAP1 RENBP CYP4V2 NSMF GBA2 ABHD11 KCP BEST4 DYNLT5 CHRNE ARHGEF5 PDZD11 ACADVL KICS2 SBNO2 YBX2 NEK11 UNC119B LNX1 APOM UNC93B1 ARL11
STK38 SPAG4 ZKSCAN7 WNK4 MGAT5B TAF5L SP140 FRY CKAP2L FUT4 DCST2 GOLGA6L9 BLNK AMPD2 NRSN2 PADI2 MPV17 SCIN ST8SIA2 HBQ1 PCIF1 S1PR2 PLCE1 TMCO2 CNDP1
TRIM21 CASKIN1 CD36 PAQR4 IQSEC3 PM20D1 RNF25 GMIP NOS2 TTC31 FRMPD2 AMDHD2 VPS37D C4orf33 ACAN GALNT16 HARS2 KCNH4 TRPM2 ADM2 COL5A3 SLC12A1 AGBL1 CLPSL1 NXF1
POPDC3 FUT1 NLRP1 CCK MIP SGK2 NRG4 PIK3AP1 AFG2B C3 PURA UAP1L1 KCNK10 MEIOB MOXD1 PPM1J RHBDF1 TCF24 ZBED8 ZNF517 ZNF234 SOX8 GPR20 SIRT6 RRN3
NAGS SNAP29 MVD RBM11 ZNF189 ABCC6 FA2H PIGZ GNAO1 PIGO ZSCAN29 CACNB3 ZNF555 CA7 SLCO4C1 MYD88 EML6 UCN2 FGF20 SACK1A KLRD1 RTN2 BTLA SACK1B PON3
C5orf63 SLC26A7 SPAM1 ACVR1C SACK1G IRAK3 COL8A2 FGF23 HSD3B7 CMYA5 ZNF501 QRFPR ACCS DRICH1 C1orf50 PLAGL1 ARRDC3 SERHL2 TLE6 GYS2 HMX2 GALR2 PCDHA6 WRAP53 CAPN13
ZNF436 LIPI DNAAF3 TPPP RAD51 PLA2G10 SERTAD1 ZNF764 ZNF34 SNX21 SLC22A4 SNX22 HARBI1 ZNF268 CAMSAP3 HLA-DRB1 SPATA22 TRIM42 CES2 ANGPT1 GZF1 AOX1 PMPCA RPS6KA4 AKAP3
LEFTY2 SMPDL3A PLK3 SYCE3 C1R COL15A1 LGR6 CPNE5 SHD NUDT17 NUDT19 LGI2 ST8SIA3 LEFTY1 GRAMD4 VARS2 HESX1 PROCR FAM209A CCDC22 FOXN4 KCTD21 NDNF SERP2 C2CD4A
GLIPR1 PTGR3 TLCD3B TMEM266 IL11 IL15 SLC35F6 DUSP2 NAT2 ALKAL1 SNX32 PCDHAC1 RASD2 GCNA CPN1 ZNF446 ZNF547 LRRIQ3 LAMB2 H3C7 HES1 BCL6 LPIN3 DNAI3 TBC1D9B
ARG1 COMMD9 CLEC20A TRIM39 GRIN3A DGCR6 FKBP7 LYPD5 GPAT3 SCUBE1 SMIM11 EEF1AKMT3 EPHA8 EPHA2 LOXHD1 SULT1E1 SIGLEC10 BMAL1 CYP4X1 CKMT2 IFI30 TENT5C CRYZL2P-SEC16B MOK C9orf43
CDH20 TRABD2A CFAP251 ORM2 TEX12 EFNB1 EFNB3 PCDHA12 KLK10 KCTD18 ODAD4 PDZRN4 TEX11 KLK8 ALDOB SPEF2 CFAP119 ARC FANK1 TOM1L2 CHRNA4 AIF1 FGFR1OP2 RMDN2 AP3M2
ITGA5 SPTBN4 NHERF2 SYT10 IFT70B CPM CPE CASS4 EBF2 ATP6V0A4 VMO1 SEMG1 GPSM3 CCDC194 DOC2B ARHGAP27 CMTM2 TMSB15C PTCH2 CNTN6 ME3 CHST1 ZHX1 JMJD8 CCR5AS
ITGA4 CNTN5 UNC80 FAM107A POU2F3 SSUH2 CPEB2 C22orf15 KIFAP3 BAIAP3 SRRM5 GPSM1 SLC14A1 TEX261 ZBTB7C ZNF365 ZCCHC24 SIT1 CEACAM19 ZNF470 GPR19 GPR12 C6orf163 SHC4 C11orf96
VWA5A SHANK1 H4C6 ATP4A ELN GRIN1 LOC124903233 SLC17A7 MRAP2 HTR3E ALDH1L1 RFX4 RFX8 TOX2 NPIPB7 SYPL2 ITGA9 RHEBL1 BAALC ERICH5 SPDYE21 PKD1L2 GPLD1 CUTC GPRASP2
PRKAG2 SCPEP1 ZNF239 FGF19 FEZF1 LIN54 TEDC2 RHOT2 HAPSTR1 ME2 STX3 CHCHD3 SUGT1 TCOF1 ZFP64 MAP4K5 MBTPS2 SMIM26 PGRMC2 RPL8 ZSCAN26 BICC1 TMEM240 LY75 LRP1B
CLPTM1 TP53INP1 LRFN3 RAMAC ESS2 PLXDC2 MIER3 CROT RPRM CD83 ZNF696 NUAK2 AXL DGCR6L HMGCS1 SHC1 UQCRC2 EIF3M KDM3B CPSF7 ESYT2 TBCEL TYW3 TRPC4 CTTN
YBX3 DESI2 CALD1 SEMA3E VSIG1 ADORA2B ROBO3 FRAS1 TMEM268 POGLUT1 LRRC8D ALKAL2 CASP10 HEBP2 POM121C GMPS POLD3 SYT12 CNOT3 SYT14 LAMTOR3 ZNF358 ADGRB1 C10orf143 RLIM
SYNPR MED21 YIPF6 YPEL5 PALS2 GIPC1 PHF20L1 SPINDOC PTP4A2 ABCC8 ODR4 SELENOK NTRK3 ELF1 SEPTIN10 ZNF322 SYNJ1 PHF13 MED20 EPN1 SLC25A6 POLR2A TMPRSS2 APOBEC3D SF3B2
IRF6 ZCCHC3 CLDN1 UBXN2A WIPI2 PDE6D RPS11 ZNF580 RPS15A JAK1 TMEM107 HLTF RUNX1T1 ACBD5 MRPL43 NGF G0S2 CLPX MANSC1 RSAD1 CALCRL RIMS2 TIGD5 PRSS8 SYNE2
MAN1A2 PLAT TCEA1 ASAP3 NBPF1 FAM78B GOLT1A VPS37A TMSB15B PFN1 MYOZ3 SNX13 CTDSP2 HACL1 CTIF GSTP1 CCNC NDUFAF4 ACTR1B PACRGL LPXN PARN DDX39A PURG FGF11
BRI3 CEP44 ITGA3 DPH7 MRPS6 SLC38A1 RPAP2 POGK CHCHD6 TSPYL2 AGAP4 GPC1 RIMKLA PLOD3 SLC36A4 LPCAT2 SPIN2B FTL SPRYD4 EAF1 NOTCH3 EHMT2 YWHAQ FGF1 IST1
CDKN3 SNX33 PFKM FAM20A OTUB2 TAC1 KRAS RPL4 MAPK8 ZNF146 CLUH SNRNP200 MAP4 EGR1 CEMIP MRPL13 AKR7A2 BAP1 BMS1 APOLTP MAST2 SHCBP1 ZFYVE26 RRP1B OGN
VRK1 ARHGAP11B RASSF1 PEX16 TOB1 TNIP1 TIMELESS MED11 CHAC1 SEPSECS RBM3 GANAB ELK3 COX11 SMCR8 ATF5 SNRNP25 KIF2A ARHGEF19 DRG1 RPGR EIF1 PSIP1 CEP57 CCSER1
DNAJA1 P4HA2 TRIB3 CENPF AREL1 PDIA6 HMGCR ANKRD23 STRBP IZUMO3 FGF2 MAST4 DNER DHX36 DCDC1 OSBPL6 MLF2 IKZF4 APEX2 NT5DC3 DNAAF5 DNTTIP2 TNKS FAM3C ABCA3
NCEH1 ZNF532 CDC23 ZNF670 SRPRB DDX25 PM20D2 MTARC1 USP36 TESMIN CKLF CWC22 PLCH1 SUGCT USP25 GUCY1A2 CDC123 CDK5RAP1 TTC27 TBP ETHE1 TUFM ZFAND5 MYOF CEP290
FUBP1 CGNL1 SLC12A6 DENND2A SYT6 RNF126 HDDC2 RPS2 KDM5C HNRNPDL SPRED2 MBTD1 SLC7A1 HTATSF1 EIF5 DYNLL2 VKORC1 MMS19 PMAIP1 THBS1 NUCKS1 IFITM2 CCT5 TNS1 FAAH2
ZNF506 ZFP36L2 TNFRSF1A PACSIN2 SKIL KLKB1 RIF1 MVB12B STX16 RARG TRAIP NUP88 RPL21 CEP112 CPAP SESN1 RAB6A PSMD6 PSKH1 TRNT1 NKAIN3 AMMECR1 NCOA4 CCDC169 SUPT20H
TNFAIP8 SCGB2B2 CC2D1A RAB11FIP1 MTHFD2 ALDH18A1 TAF1D GNG5 UPP1 ZNF320 TMEM205 LHFPL6 BLOC1S1 COX4I1 CLTA PLEKHF2 VEGFB TPT1 TSPAN13 IAH1 GNAL PISD DVL2 PIM1 RPS3
GLO1 PSMD12 CHML RABGEF1 FAM217B SMS

Decreased expression (1000):
ITGA2, PTCH1, GSDMD, TMEM164, UNC50, ADCY5, ADCY6, HLA-F, MARK4, RGS2, GNE, KLC1, SLC4A4, MAP6, CHRNA3, ARFRP1, CRISPLD2, RNF123, NFKB1, TACO1, CHMP1A, AAR2, XAB2, POLR3F, TAC3,
ZNF629, MAP3K10, DUOX1, TCTN1, MAN2A2, GNA11, UGT3A1, AMFR, ENDOD1, SUPT7L, TBXAS1, CLN5, CNTN2, EMC9, GYS1, ATG16L1, NEB, WDR55, SCAF1, SLC16A3, HCCS, SLC25A42, RNF166, NDST2, EHD1,
ANKRD24, WDR83, CFAP70, BLACAT1, TMEM145, E2F1, FBXO44, TMEM238, SYVN1, PGF, SLC9A1, PIGBOS1, IQGAP3, CCHCR1, TSPAN7, SFT2D3, ANO4, KLHDC7A, DUSP7, PI4KB, TMOD2, RMC1, CRYBG2, TMEM276, HYCC2,
ADH5, VPS4B, CBY1, FNTB, MAP2K5, TTC14, FAM219A, URB2, ZNF574, NCLN, ZNF236, GLI3, SDK2, TNIP2, WSCD1, SLC1A1, KIRREL1, SPAG16, SCD, KIF7, EVC, SLC25A25, SCAP, PRR14L, FHL2,
TXNDC16, DERL1, PDXP, POLR1E, ABCB10, EEF2KMT, GLRX, BTBD3, GXYLT1, INTS9, CCDC141, SHROOM2, PTCD2, MIA3, FRMD4B, SYNC, POU2F1, POLR3E, CCDC125, NUDT21, PIBF1, ADD2, NTF3, SOWAHC, MYCN,
MKS1, HEXIM1, CPNE2, SIX5, ZNF594, FANCF, PSMC3IP, C2CD2, SNRNP35, MAN1C1, CIBAR1, CIT, H2AC6, LAMTOR5, BUB1B, KCTD8, SRSF3, FILIP1L, UFSP1, ART1, PHOX2A, PRKAR2A, PHACTR3, KRTAP2-2, DMRTB1,
MSMB, FOXS1, LRRC26, DLEC1, GOLGA8K, SYCE1, ZNF831, TEX26, SYT5, TTC29, TTC22, EOMES, CNGB1, CCDC78, MAP1A, UNC5A, CLEC18A, CEND1, ALOX12B, C10orf105, PCSK2, PCSK1, TM4SF18, GJB6, GAS2L2,
CASQ2, OTP, KRT34, KRT36, PLA2G2F, OR8J2, OSR1, GPR149, CITED1, CSNK1A1L, SRCIN1, RAB6C, NAT1, GOLGA6L6, KLHL10, KLHL17, N4BP2L1, ROS1, TPD52L3, KRT33B, LDLRAD2, SLC25A31, LGALS13, MOBP, LRRC25,
CYP2D6, PAH, DCD, CD247, LYPD3, RGS1, IFI35, PSG8, CTRB1, CKMT1A, HSD11B1, LHX5, CISH, POTEM, SOSTDC1, OR4D1, CA5A, PRTN3, CTSE, GPR65, OTOP1, PRH2, TP63, CRHBP, XIRP1,
NTN3, GSTA5, GDPD2, GDPD3, DOCK8, SCNN1B, SCUBE2, PTHLH, ATF6B, GLRB, LSMEM2, CRYBA2, RWDD2A, SLC4A1, MXRA5, FGB, IL9R, MAOB, SLCO2B1, PRR33, DMRTA2, ZC3H11D, LRRC19, SIRPD, MUC7,
KRTAP17-1, TTC16, SLC31A2, PCDHA11, DCDC2B, ANKRD20A1, P2RX3, ANKS4B, HRCT1, PPP1R14C, PCDH17, SEC14L6, MS4A7, DNTT, KCNN3, ISLR, CLEC18C, OR2F1, GPKOW, VWA3B, PLEKHN1, GAGE13, TAT, ALOXE3, HSCB,
CCDC183, AGXT2, XK, PCDHGA4, SUCNR1, SMR3B, ZNF735, TRIM50, MAMLD1, SARM1, CLEC4G, CLEC4C, PAGE4, CDH19, AFAP1L1, CPA2, SPATA4, TCIRG1, HMHB1, SERINC4, TRADD, SULT2A1, HOXD8, TDRD15, TMEM202,
TMEM207, ERMAP, UGT2B11, PRM1, PRM2, TBC1D10C, BPIFB6, RNASE10, KLF1, FAM163A, F11, PRAMEF10, CDHR2, CYP1A2, CYP2A6, ADAMDEC1, DCLK3, GLOD5, CNKSR1, TBC1D13, CYSLTR2, ANKRD61, CPSF4L, HHATL, TSLP,
ADORA1, RESP18, BTNL9, BTNL8, SPANXC, SLCO2A1, OR2M4, THTPA, HCRT, EFCAB9, EBLN1, CSTA, OR13J1, AP4B1, ZBP1, SLFNL1, NXNL1, LCNL1, DYDC1, SUPT20HL2, EDN3, OXGR1, SLC13A5, OR10J5, OR10J1,
RBMXL2, HAMP, CNPY3, SHOX2, MRGPRE, IGFBP3, SOWAHD, KRTAP19-1, ZNF132, SEMG2, ACOX2, MATN3, MATN4, EBF4, NACAD, NPPA, KRT9, TFAP2A, TFAP2C, YAF2, APOF, CABP5, TMEM74B, HGFAC, STAB1,
DCAF12L1, HS3ST6, OR7G2, OR7G3, HTR2A, ERMN, KRT14, KRT13, GABRE, KCNC2, OR3A1, SPATA32, MUC5AC, CIDEA, HSF5, HSF4, OR4B1, HCAR3, HCAR2, IL12B, ZNF672, PRSS50, BPIFA1, ARL14, DHRS7C,
DEFB113, SYCN, ACSM3, IHH, OR4D11, FAM47C, FZD1, AZIN2, PTGDS, ALOX15B, SLC24A4, ITLN2, ITLN1, PSMB11, IFI16, MC5R, SUN5, ACKR3, CARD9, NUTM2D, DDX6, SLITRK6, PIK3C2G, USP17L2, NEURL1B,
POTEG, VTCN1, PXT1, F13A1, CHRM1, CBFA2T3, PATE1, FGF16, KCNJ15, KCNJ18, LCP2, TMEM86A, TMEM86B, CHAT, TRPM1, CACNA2D4, REEP4, FEV, TIMM50, IL10RA, TMEM45B, MSLN, CCDC166, SLC34A3, LYZL2,
TEX36, SLCO1C1, SPNS3, OR10G6, ISX, GRIK3, GREM1, PPP1R3G, ANXA8, HEPACAM, SSX5, SSX3, NTNG2, MMP14, KCNK15, GPRC5A, BANF2, AHSG, TMEM213, PLA2G1B, OPN1LW, CSTF2, SERPINC1, CDC14C, GPR179,
RAB7B, FOXG1, PAPSS2, SGMS2, POPDC2, LPA, GALNT5, KIF12, NLRP8, CD101, ZFP37, NEUROD2, PASD1, FANCD2OS, CD226, GHRH, ASTE1, CD33, CD3D, ZC2HC1B, KRTAP13-1, WFDC11, WFDC13, WFDC12, FXYD3,
RBP3, HIGD1C, HOXB7, OR4E2, RUMY1, TPH1, DHRS4, CTRB2, SMCO1, KRTAP4-4, BTBD19, CD180, RNASE1, RNASE7, CCDC87, FGF3, LEP, DDX53, NPB, ALDH8A1, LHX6, NKX2-8, NDUFB2, XAGE3, ZNF30,
CYP4A22, ZNF804B, CAB39L, C6orf89, GAD2, DSCAM, TDO2, HES2, CHRNA10, SLC22A7, PRDM8, ABCA4, PRR27, S100A7A, TNFSF4, CDRT15, MYL1, OR5M11, CHRNB4, PODNL1, CSNK2A3, ETV7, LUZP4, REM1, SP9,
OVCH1, SPHK1, ATG4A, ASGR2, C21orf140, MYO1G, LGALS3, LGALS4, BMP3, BMP1, TTC5, CAPS, ADH7, TAS2R10, ATOH7, TMCO5A, LBX2, FST, GIMD1, HBD, BRICD5, SPINK13, WNT8B, NPIPA2, S100A5,
TUSC1, OR1D5, ZNF343, LGI3, TMEM143, MLNR, CX3CR1, DPPA3, TRIM49, TRIM45, GAGE12E, PHYHIPL, APOBR, CRX, CELA1, C14orf39, OR52B2, OR52B4, SPP2, ARRDC2, LCN10, TNS4, FBXW8, TMEM79, MS4A14,
NLRP10, HAPLN4, MGARP, TDRD6, MBTPS1, PRODH, RPL3L, GNAT1, GNAT3, GNAT2, PCDH9, PTGER4, OR13C5, INS, ECHDC3, BAAT, SFTPC, GADL1, HAS1, CA9, FGFR3, ALDH16A1, BIRC3, ADGB, TNFAIP3,
OR13D1, C12orf71, SLC39A2, TRIM77, ARSA, CA6, GIMAP1, MYOM3, OR52W1, FBXO4, TAL1, CORO1A, FLI1, OR4S2, CIITA, SSTR5, LBP, GABRA2, TLX1, SLC30A2, RSPO3, OLFM3, OLFM4, ASB12, SIGLEC6,
SIGLEC1, FOLR2, LILRB5, OLIG1, FAM156B, TCL1B, TYRP1, C6orf58, TBR1, LYVE1, PDE7B, KCNJ1, CSTL1, IL17RE, MUC5B, KBTBD6, FAM3A, OR4K2, CCL3, CCL5, GPIHBP1, NME5, GSTM1, CPT1A, CSH2,
APLN, PDZD7, OR10A2, OR10A4, TREX1, SIRPB2, PEAR1, CRISP2, MYBPC3, USF1, TM4SF20, ECEL1, KRT20, HYAL1, PNMA5, SLC4A9, CNTNAP4, PGBDF, SOX15, MITF, ELMO3, DGAT2L6, NOXO1, FOXA1, INSM2,
GFRA4, PRSS41, TSGA13, DNASE1L3, CD40LG, MAGEA1, OR13F1, THAP7, CCRL2, EPS8L3, HCRTR1, TXNDC2, NANOS3, ANKRD22, CD1D, CD1E, CD1A, CELF4, BSND, OR8A1, FUCA1, IKBKE, ENTHD1, LRRTM4, CHAMP1,
SCN2A, DUX4, USP29, USP26, SLC5A4, UCN, ASB15, DNAJC5G, TIFAB, HTR6, OR11H4, NOTO, CSRP3, NYAP1, IL11RA, PDE6H, LILRA5, INHBC, CD6, RAD23B, CST11, ELF4, TMPRSS11E, ATP6V0E1, SIX6,
GJA3, GJA5, CFHR4, SBK2, NTRK1, MS4A6E, MBL2, WEE2, RNF151, P2RY2, ADAM30, SYCP1, SLC22A14, FFAR2, FPR1, FPR2, FPR3, FRMD7, CYP26C1, ERAS, GRXCR1, HHEX, DDX47, REG3G, OR2A1,
OR2A2, PTTG2, EFHB, RS1, E2F2, LIPC, TMEM229B, TM6SF2, SLC4A11, ACOT8, CAPN14, PCDHA3, IL15RA, CDX1, NKX2-1, KLHL38, REG4, TSSC4, IFIT5, GGTLC3, WDR38, PCDHB13, SLC25A14, PANX2, TRIM63,
TRIM67, ITK, TNFRSF18, AMBP, OR6C2, DAO, GAPDHS, MAG, OR8D1, CATSPER3, CIDEB, TACSTD2, S1PR4, GPN2, PDZK1IP1, SNRK, OVOL3, NHLRC1, TLR4, GZMA, SCIMP, HSPB6, ZNF25, SLAMF8, ARHGEF33,
A2M, PLEKHD1, TCF23, ARMS2, GMPR, TMEM179, EXOC3L1, CCR2, S100P, PABPC3, PABPC5, CSN3, TACR2, BARX1, PCK1, SAA2, KRTAP6-1, PP2D1, OPN4, TARM1, SAMD14, IL7R, FGFBP2, FGFBP1, TAS1R2,
OR10AG1, GDF2, GDF7, COX8C, FASLG, ASIC4, ASIC1, ASIC3, MMD2, METTL4, FOXD4L3, MOV10L1, ZNF681, OR13H1, WDR93, DLK2, CDC42BPG, PCCB, MS4A5, ATP6V1G2, SDR16C5, NDP, SLC22A1, OR7D4, GATA3,
HNRNPCL3, KCND1, OR8G5, UGT2B7, BST1, RTL1, DDIAS, XKRX, RAB36, DOK7, TTR, SRPK3, ASB9, NHLH1, PAPOLB, IGSF23, ZNF729, HR, IQCF6, IQCF5, IQCF2, ANO3, COL3A1, MYZAP, GRID1,
APOBEC3H, APOBEC3B, GIPR, SLC2A2, C20orf203, TBC1D3L, CEACAM5, CEACAM8, TRIM49D1, PKD2L1, FIMP1, C16orf90, STK39, TMIGD1, RD3, FFAR1, ZG16, LDB3, TRPC5, VN1R2, VGLL1, A4GNT, LAT, GPX2, GPX6,
PROP1, ST6GALNAC2, UCMA, ZNF727, TGIF2, ARX, ZNF70, SLC7A14, DEFB108B, BORCS6, TLE7, MISP3, H1-6, ENTR1, PWWP3B, GRAMD2A, SCYGR4, TAF11L12, TAF11L13, TAF11L11, PMIS2, LRRC51, OPRPN, CLXN, TAFA5,
KASH5, SPATA46, CFAP100, WDR97, PLPPR2, RTL3, ATP5MGL, TAFA2, PPP1R2C, TPRX2, SPEM2, TMEM270, PPDPFL, CCDC196, CFAP107, CPHXL, CFAP276, NLRP2B, SMIM35, CENPVL1, H4C14, CTXND1, SMIM44, C19orf85, SAXO4,
LINC02762, LY6S-AS1, WASH8P, DPEP2NB, PPIAL4H, FAM240C, THSD8, KDM4F, GNG14, SCYGR10, FAM236C, ERLN, SSU72L3, OR2B8, SSU72L4, CIMIP1, OR5BS1, SPATA31F3, CIMAP2, SAXO5, CIMIP2B, SPMAP2L, CT47C1, OR5D3, LOC124900192
